Gene list: Epirubicin (hydrochloride)_LoVo
Species: Homo sapiens
Database: Harmonizome dataset Tahoe Therapeutics Tahoe 100M Perturbation Atlas
Description: Epirubicin (hydrochloride) perturbation in LoVo cell line (Tahoe Therapeutics)
Set type: drug perturbation
Association: gene-drug perturbation associations by differential expression of gene following drug perturbation
Measurement: gene expression by RNA-seq

Increased expression (100):
RPS6, MDM2, RPS2, FAT1, GAPDH, SLCO1B3, RPS12, PKP2, RPL4, THSD4, RPS3, TXNRD1, NPM1, SRRM2, GPRC5A, MKI67, GOLGA4, ITGA2, FOXO1, PTPRR, FLNB, MUC13, PLAC8, PRRC2C, ABHD17C,
UGT1A6, EEF1A1, KCNK1, GARS1, GCNT3, RPL21, TNRC18, EGR1, RPL18, RPS17, PPFIBP1, ITGB4, RPS19, PRELID2, RPS29, PRAG1, LGR5, EIF1, PRSS3, TOP2A, SERPINE2, RPL5, HNRNPH1, RAD51B, TRIM31,
DSCAM, ITGA6, CTNND1, ELF3, CENPF, RPS16, RPL17-C18orf32, YBX3, ZNF292, RPS8, TMF1, RPL10A, PCDHB16, RPL37A, TNIP1, RPL13A, FHL2, DUSP4, ASPH, ARHGAP29, SFPQ, RPL36, BCL2L1, TLN2, ANLN,
RACK1, RPL12, SEMA4B, AUTS2, HNRNPA1, RPS23, FTH1, SERF2, PNISR, RPL32, RNF145, RPL28, SLC7A5, SREK1, WARS1, AKAP9, RPLP2, PAG1, ANK3, SLC25A3, MAML2, PSAT1, H1-4, BAZ2A, EP400

Decreased expression (100):
TPT1, HSP90B1, CD55, RPLP1, LMO7, ZSWIM6, MYO1E, CANX, ARIH1, RPLP0, HSPA5, FRMD5, PDIA3, LDHA, FBXO11, ERO1A, F3, EPS8, HSPD1, PKM, HSP90AA1, RPL35A, GMDS, HLA-B, ZC3HAV1,
IL1RAPL1, ANXA2, OXSR1, SP100, INTS6, HNRNPA2B1, KRT18, MAST4, RPL34, RPS6KA5, PALLD, LARGE1, P4HA1, MYH14, CATSPERB, UBAP2, P4HB, LRRC23, ACTG1, SERINC5, TJP1, RIGI, RPS24, RPS20, DNAJA1,
RABGEF1, UBE2H, HNRNPU, MYO5B, SLCO1B3-SLCO1B7, LOC112694756, PTPRK, CUX1, UBC, RIMKLB, RAB7A, PTGES3, HLA-E, FUS, NUFIP2, SLC5A3, DSPP, IGF1R, NPSR1, DIAPH1, SLC12A2, MORF4L2, RPL39, PTPRG, S100A6,
DDX5, CALM1, RPL23, HERC4, KRT8, TC2N, PDLIM5, MARCHF6, EIF2AK2, ANKRD17, MED13L, ZCCHC7, ABTB2, VDAC1, NAB1, ACTN4, TPM4, GNB1, BMPR2, SPAG9, IRF1, POLR2A, EPCAM, SKP1, LOC102724023
